# Entecavir (monohydrate)_RPMI-7951

Organism: Homo sapiens
Source: Harmonizome dataset Tahoe Therapeutics Tahoe 100M Perturbation Atlas
Set type: drug perturbation
Association: gene-drug perturbation associations by differential expression of gene following drug perturbation
Measurement: gene expression by RNA-seq

Entecavir (monohydrate) perturbation in RPMI-7951 cell line (Tahoe Therapeutics)

Increased expression (100):
- FNDC3B (fibronectin type III domain containing 3B)
- FN1 (fibronectin 1)
- GBE1 (1,4-alpha-glucan branching enzyme 1)
- NAMPT (nicotinamide phosphoribosyltransferase)
- CXCL8 (C-X-C motif chemokine ligand 8)
- ATP13A3 (ATPase 13A3)
- ASPH (aspartate beta-hydroxylase)
- ITGB1 (integrin subunit beta 1)
- PSD3 (pleckstrin and Sec7 domain containing 3)
- HIF1A (hypoxia inducible factor 1 subunit alpha)
- PALM2AKAP2 (PALM2 and AKAP2 fusion)
- ZNF292 (zinc finger protein 292)
- ACTR3 (actin related protein 3)
- RTN4 (reticulon 4)
- SOD2 (superoxide dismutase 2)
- TFPI2 (tissue factor pathway inhibitor 2)
- MAP4K4 (mitogen-activated protein kinase kinase kinase kinase 4)
- TRIO (trio Rho guanine nucleotide exchange factor)
- SERPINE1 (serpin family E member 1)
- STAT1 (signal transducer and activator of transcription 1)
- GSK3B (glycogen synthase kinase 3 beta)
- UBA6 (ubiquitin like modifier activating enzyme 6)
- HNRNPU (heterogeneous nuclear ribonucleoprotein U)
- PTK2 (protein tyrosine kinase 2)
- JMJD1C (jumonji domain containing 1C)
- MSN (moesin)
- YWHAQ (tyrosine 3-monooxygenase/tryptophan 5-monooxygenase activation protein theta)
- THBS1 (thrombospondin 1)
- RUNX1 (RUNX family transcription factor 1)
- CCNL1 (cyclin L1)
- NAV2 (neuron navigator 2)
- AGAP1 (ArfGAP with GTPase domain, ankyrin repeat and PH domain 1)
- SETD5 (SET domain containing 5)
- NRP1 (neuropilin 1)
- UBR5 (ubiquitin protein ligase E3 component n-recognin 5)
- TFG (trafficking from ER to golgi regulator)
- COL1A2 (collagen type I alpha 2 chain)
- POTEF (POTE ankyrin domain family member F)
- RBM39 (RNA binding motif protein 39)
- MBNL1 (muscleblind like splicing regulator 1)
- CD44 (CD44 molecule (IN blood group))
- GLS2 (glutaminase 2)
- KCNMA1 (potassium calcium-activated channel subfamily M alpha 1)
- KMT2E (lysine methyltransferase 2E (inactive))
- IL1B (interleukin 1 beta)
- ZEB1 (zinc finger E-box binding homeobox 1)
- PTPN14 (protein tyrosine phosphatase non-receptor type 14)
- EML5 (EMAP like 5)
- CLIC4 (CLIC family member 4)
- OGT (O-linked N-acetylglucosamine (GlcNAc) transferase)
- WAC (WW domain containing adaptor with coiled-coil)
- DCBLD2 (discoidin, CUB and LCCL domain containing 2)
- COL1A1 (collagen type I alpha 1 chain)
- GPCPD1 (glycerophosphocholine phosphodiesterase 1)
- MEF2A (myocyte enhancer factor 2A)
- PSMD14 (proteasome 26S subunit, non-ATPase 14)
- FRMD4A (FERM domain containing 4A)
- RAD51B (RAD51 paralog B)
- KDM6A (lysine demethylase 6A)
- HNRNPA2B1 (heterogeneous nuclear ribonucleoprotein A2/B1)
- IQCJ-SCHIP1 (IQCJ-SCHIP1 readthrough)
- HSP90AA1 (heat shock protein 90 alpha family class A member 1)
- CDC73 (cell division cycle 73)
- EIF2AK2 (eukaryotic translation initiation factor 2 alpha kinase 2)
- FNIP1 (folliculin interacting protein 1)
- FLNB (filamin B)
- CTNNB1 (catenin beta 1)
- TBL1XR1 (TBL1X/Y related 1)
- PUM2 (pumilio RNA binding family member 2)
- QKI (QKI, KH domain containing RNA binding)
- FHIT (fragile histidine triad diadenosine triphosphatase)
- LRRFIP2 (LRR binding FLII interacting protein 2)
- SFPQ (splicing factor proline and glutamine rich)
- USP9X (ubiquitin specific peptidase 9 X-linked)
- RBMS3 (RNA binding motif single stranded interacting protein 3)
- YEATS2 (YEATS domain containing 2)
- FMNL2 (formin like 2)
- PLSCR1 (phospholipid scramblase 1)
- CDH13 (cadherin 13)
- PSME4 (proteasome activator subunit 4)
- DHX15 (DEAH-box helicase 15)
- RBPJ (recombination signal binding protein for immunoglobulin kappa J region)
- ZBTB20 (zinc finger and BTB domain containing 20)
- ASAP1 (ArfGAP with SH3 domain, ankyrin repeat and PH domain 1)
- HUWE1 (HECT, UBA and WWE domain containing E3 ubiquitin protein ligase 1)
- TOP1 (DNA topoisomerase I)
- WDR43 (WD repeat domain 43)
- MED13L (mediator complex subunit 13L)
- BIRC6 (baculoviral IAP repeat containing 6)
- XPO1 (exportin 1)
- HDAC9 (histone deacetylase 9)
- TRA2B (transformer 2 beta homolog)
- TENT5A (terminal nucleotidyltransferase 5A)
- ABCA1 (ATP binding cassette subfamily A member 1)
- ZFAND3 (zinc finger AN1-type containing 3)
- FKBP1A (FKBP prolyl isomerase 1A)
- AKT3 (AKT serine/threonine kinase 3)
- ELL2 (elongation factor for RNA polymerase II 2)
- MKLN1 (muskelin 1)
- TGM2 (transglutaminase 2)

Decreased expression (100):
- VIM (vimentin)
- MT2A (metallothionein 2A)
- GAPDH (glyceraldehyde-3-phosphate dehydrogenase)
- FTL (ferritin light chain)
- HSPA5 (heat shock protein family A (Hsp70) member 5)
- TMSB10 (thymosin beta 10)
- HSP90B1 (heat shock protein 90 beta family member 1)
- RPLP1 (ribosomal protein lateral stalk subunit P1)
- PTMA (prothymosin alpha)
- RPS19 (ribosomal protein S19)
- CALR (calreticulin)
- LGALS1 (galectin 1)
- RPS13 (ribosomal protein S13)
- S100A10 (S100 calcium binding protein A10)
- SERF2 (small EDRK-rich factor 2)
- RPL31 (ribosomal protein L31)
- RPS21 (ribosomal protein S21)
- RPL35A (ribosomal protein L35a)
- S100A9 (S100 calcium binding protein A9)
- RPS6 (ribosomal protein S6)
- RPLP2 (ribosomal protein lateral stalk subunit P2)
- B2M (beta-2-microglobulin)
- RPS8 (ribosomal protein S8)
- RPL36 (ribosomal protein L36)
- S100A6 (S100 calcium binding protein A6)
- RPS27A (ribosomal protein S27a)
- RPL28 (ribosomal protein L28)
- LOC112694756 (uncharaterized LOC112694756)
- PKM (pyruvate kinase M1/2)
- TPT1 (tumor protein, translationally-controlled 1)
- IFITM3 (interferon induced transmembrane protein 3)
- SEC61G (SEC61 translocon subunit gamma)
- HLA-B (major histocompatibility complex, class I, B)
- RPS11 (ribosomal protein S11)
- RPL34 (ribosomal protein L34)
- RPL32 (ribosomal protein L32)
- RPL8 (ribosomal protein L8)
- ENO1 (enolase 1)
- TPM4 (tropomyosin 4)
- EGR1 (early growth response 1)
- RPL19 (ribosomal protein L19)
- SCD (stearoyl-CoA desaturase)
- RPS29 (ribosomal protein S29)
- PPIB (peptidylprolyl isomerase B)
- LMNA (lamin A/C)
- RPL12 (ribosomal protein L12)
- RPL23 (ribosomal protein L23)
- RPS25 (ribosomal protein S25)
- RPS27 (ribosomal protein S27)
- PPDPF (pancreatic progenitor cell differentiation and proliferation factor)
- GNAS (GNAS complex locus)
- RPS23 (ribosomal protein S23)
- RPS16 (ribosomal protein S16)
- RPS3 (ribosomal protein S3)
- EIF1 (eukaryotic translation initiation factor 1)
- IFI6 (interferon alpha inducible protein 6)
- ACTG1 (actin gamma 1)
- RPL7A (ribosomal protein L7a)
- TMEM158 (transmembrane protein 158)
- HILPDA (hypoxia inducible lipid droplet associated)
- RPL13A (ribosomal protein L13a)
- ADM (adrenomedullin)
- FAM162A (family with sequence similarity 162 member A)
- MT1E (metallothionein 1E)
- RPL37A (ribosomal protein L37a)
- TPI1 (triosephosphate isomerase 1)
- RPL11 (ribosomal protein L11)
- MT1X (metallothionein 1X)
- PNRC1 (proline rich nuclear receptor coactivator 1)
- SF3B2 (splicing factor 3b subunit 2)
- ARL6IP1 (ARL6 interacting reticulophagy regulator 1)
- RPL37 (ribosomal protein L37)
- H1-0 (H1.0 linker histone)
- SH3BGRL3 (SH3 domain binding glutamate rich protein like 3)
- TIMP1 (TIMP metallopeptidase inhibitor 1)
- CST3 (cystatin C)
- RPL18 (ribosomal protein L18)
- UQCRB (ubiquinol-cytochrome c reductase binding protein)
- MYDGF (myeloid derived growth factor)
- UBA52 (ubiquitin A-52 residue ribosomal protein fusion product 1)
- RPL35 (ribosomal protein L35)
- CHCHD2 (coiled-coil-helix-coiled-coil-helix domain containing 2)
- TOMM7 (translocase of outer mitochondrial membrane 7)
- RPS14 (ribosomal protein S14)
- ATP5F1E (ATP synthase F1 subunit epsilon)
- OAZ1 (ornithine decarboxylase antizyme 1)
- HDLBP (high density lipoprotein binding protein)
- EEF1D (eukaryotic translation elongation factor 1 delta)
- RPL5 (ribosomal protein L5)
- S100A11 (S100 calcium binding protein A11)
- MARCKS (myristoylated alanine rich protein kinase C substrate)
- CTSB (cathepsin B)
- SELENOK (selenoprotein K)
- POFUT4 (protein O-fucosyltransferase 4)
- RPL38 (ribosomal protein L38)
- ICAM1 (intercellular adhesion molecule 1)
- JUN (Jun proto-oncogene, AP-1 transcription factor subunit)
- EEF2 (eukaryotic translation elongation factor 2)
- LOC102724023 (glutamine amidotransferase class 1 domain containing 3B)
- VDAC1 (voltage dependent anion channel 1)
